# CPC012 NPC 24H-BRD-K73418978-10.0

Organism: Homo sapiens
Source: Enrichr library LINCS L1000 Chem Pert
Set type: genes differentially expressed after treatment with a drug or compound
Resource: https://clue.io/

Up-regulated or higher (51):
HAVCR1, KCNF1, LDB3, PODXL, BMP7, PROM1, SEC61A2, AAGAB, POLR2K, SPINK2, MRPL15, SLC30A10, KCNJ12, SRCAP, SOD2, NRG1, NRP2, PPIE, L1CAM, GINS3, OTOF, KERA, SQLE, ITSN1, SNAPC3,
GNL3L, PGRMC1, RPA1, DTNA, SRC, ITGBL1, REEP4, PIN1P1, SNTB2, NRXN2, PPP2R5B, KCTD14, APEH, NPEPL1, CDC42, NQO2, RREB1, RFX1, NUBP2, FOXM1, PRX, CDK10, IDUA, PKLR, SLC38A7,
RIMS2

Down-regulated or lower (30):
- ACAA2 (acetyl-CoA acyltransferase 2)
- ADM (adrenomedullin)
- ARHGAP25 (Rho GTPase activating protein 25)
- ARHGEF17 (Rho guanine nucleotide exchange factor 17)
- BCAT1 (branched chain amino acid transaminase 1)
- BCR (BCR activator of RhoGEF and GTPase)
- BIRC2 (baculoviral IAP repeat containing 2)
- BLOC1S1 (biogenesis of lysosomal organelles complex 1 subunit 1)
- BMAL1 (basic helix-loop-helix ARNT like 1)
- BRAP (BRCA1 associated protein)
- C2 (complement C2)
- CADM4 (cell adhesion molecule 4)
- CASP3 (caspase 3)
- CYP1A1 (cytochrome P450 family 1 subfamily A member 1)
- DMP1 (dentin matrix acidic phosphoprotein 1)
- EGR1 (early growth response 1)
- FAM120A (family with sequence similarity 120 member A)
- FOS (Fos proto-oncogene, AP-1 transcription factor subunit)
- GFPT1 (glutamine--fructose-6-phosphate transaminase 1)
- GMNN (geminin DNA replication inhibitor)
- HCG4 (HLA complex group 4)
- HMGCR (3-hydroxy-3-methylglutaryl-CoA reductase)
- HTRA2 (HtrA serine peptidase 2)
- LSR (lipolysis stimulated lipoprotein receptor)
- NTRK2 (neurotrophic receptor tyrosine kinase 2)
- OXA1L (OXA1L mitochondrial inner membrane insertase)
- PIN1 (peptidylprolyl cis/trans isomerase, NIMA-interacting 1)
- PNKP (polynucleotide kinase 3'-phosphatase)
- RBM15B (RNA binding motif protein 15B)
- TOP2A (DNA topoisomerase II alpha)
